# CPC008 A375 24H-ncgc00185090-03-10.0

Organism: Homo sapiens
Source: Enrichr library LINCS L1000 Chem Pert
Set type: genes differentially expressed after treatment with a drug or compound
Resource: https://clue.io/

Up-regulated or higher (101):
GULP1, ADCYAP1, KIF22, NOX4, DGCR6L, NOX5, EI24, MEIS3P1, CLCN4, ZSWIM1, GALR2, ADSL, GOLGA1, CDC45, DCAF7, ADCY9, ZWINT, HUS1, HUNK, ABCA5, KDM5B, BCL7C, CFH, MELK, ATP2B1,
CALU, ADA, ITIH4, EFCAB11, AKAP13, MAGI1, HSPA1L, HAB1, NCR3, CAPG, PCCB, EPAS1, RAD50, NPM1, PSMA7, DUSP22, ECH1, EDEM3, DYRK2, STAT3, DTX2, CCND2, TAF1D, VAV3, INPP5D,
HTR3A, FOXM1, ENDOU, CHMP6, DDX31, HMGXB4, RTN3, PKP3, ZXDC, KARS1, MAPRE3, GNL3L, KRT85, WASHC3, UBQLN2, EDA, GMDS, KLHL27, NR1H2, PRR14, DDB2, COPS7B, ODR4, IL16, TAF1A,
NT5C, FBXO24, IGKC, MAP2K2, MPC2, ZWILCH, DIMT1, DPM2, NSUN5, TBC1D1, CASP6, GDF10, IFNGR1, ZXDB, EPHB2, P4HA2, C11orf71, OAT, PNP, NBR1, CASC3, ZSCAN5A, ARMH3, COLQ, AARS1,
NPAT

Down-regulated or lower (191):
AASDHPPT ACOT13 ACTB ADAM5 ADCY1 ADRB2 ADSS2 ALOX12 ALOX12B AMH ANKHD1 ANKLE2 ANKRD27 ANO10 AP1S1 AP3S2 AP4S1 APAF1 APPBP2 AQP1 ARHGAP25 ARHGAP26 ARHGEF40 ARIH2 ARMC8
ARSB ASB1 ASNS ASPH ASS1 ASTN1 ATG2B ATP2A3 ATP5MJ ATP6V1D BABAM2 BBX BMP1 BMP5 BRCA2 BTD BTN3A1 C2CD2 CACNG1 CAPNS1 CAPRIN1 CAPRIN2 CASKIN2 CASP10 CCDC92
CCL5 CCNC CCR4 CD44 CD47 CD7 CD84 CD86 CDC14A CDC25A CDC25B CDH18 CDK10 CDKL5 CENPA CES3 CETN3 CISD1 CLDN9 CLPP COASY COBLL1 COL4A6 COL5A1 COPE
CRB1 CRK CYP1A1 DAXX DBN1 DEGS1 DENND4B DEPDC5 DLD DNPH1 DPY19L2P2 DUSP3 EBP ECEL1 EED EGFR EHMT1 EIF4G1 ELF5 ELMO1 EPB41L4B FAM50A FGF18 FGFR2 FKBP4
FLAD1 FOXG1 FRAT1 FRAT2 FTSJ1 FUBP1 GABPB1 GABRA5 GABRR2 GAR1 GAS7 GDF2 GFI1B GIP GK GMIP GML GMPR2 GNAS GNPDA1 GOLGB1 GORASP2 GP2 GPATCH3 GPM6A
GPR25 GPRC5B GPX7 GREM2 GSTA1 GTF2A1 GUCY1A2 H2AC8 H2BC5 HMGCS1 HNRNPC HROB HSPG2 IL1B KCNN2 KIFBP KLK3 KNOP1 LAGE3 LSR MACF1 MYL9 NALF2 NDUFS3 NOP14-AS1
NPEPL1 NPRL3 NRXN2 NTRK2 OXCT1 PEBP1 PIK3R3 PIP4K2B PKLR PLEKHH3 POU4F3 PPP1R7 PRKACA PSME2 PTPN1 PTPRC RAB27A RC3H2 RECK REEP4 RETREG2 RPL23AP7 RPL39L RREB1 RRP8
SATB1 SLC1A4 SNCA SOX11 SSTR4 STAT5B TFDP1 THAP11 TIMM17B TJP1 TOP2A TOR1A TSPAN4 TXNL4B YJU2 ZC2HC1C
